Organism: Homo sapiens
Source: Enrichr library LINCS L1000 Chem Pert
Set type: genes differentially expressed after treatment with a drug or compound
Resource: https://clue.io/

Up-regulated or higher (65):
- MYO10 (myosin X)
- ADCY9 (adenylate cyclase 9)
- EBP (EBP cholestenol delta-isomerase)
- LHFPL6 (LHFPL tetraspan subfamily member 6)
- EPB41L1 (erythrocyte membrane protein band 4.1 like 1)
- ACKR4 (atypical chemokine receptor 4)
- DHX58 (DExH-box helicase 58)
- CLPX (caseinolytic mitochondrial matrix peptidase chaperone subunit X)
- FCN1 (ficolin 1)
- ITPR1 (inositol 1,4,5-trisphosphate receptor type 1)
- NR2E1 (nuclear receptor subfamily 2 group E member 1)
- CD36 (CD36 molecule (CD36 blood group))
- CDC45 (cell division cycle 45)
- KAZN (kazrin, periplakin interacting protein)
- CHRDL1 (chordin like 1)
- KNL1 (kinetochore scaffold 1)
- NEU2 (neuraminidase 2)
- AGTR1 (angiotensin II receptor type 1)
- TGFB2 (transforming growth factor beta 2)
- BRWD1 (bromodomain and WD repeat domain containing 1)
- NR2C2 (nuclear receptor subfamily 2 group C member 2)
- IGHM (immunoglobulin heavy constant mu)
- HS2ST1 (heparan sulfate 2-O-sulfotransferase 1)
- AK2 (adenylate kinase 2)
- ATP2A3 (ATPase sarcoplasmic/endoplasmic reticulum Ca2+ transporting 3)
- ADD3 (adducin 3)
- CIZ1 (CDKN1A interacting zinc finger protein 1)
- ADH5 (alcohol dehydrogenase 5 (class III), chi polypeptide)
- ABCA6 (ATP binding cassette subfamily A member 6)
- COL4A3 (collagen type IV alpha 3 chain)
- CYP2R1 (cytochrome P450 family 2 subfamily R member 1)
- MAPKBP1 (mitogen-activated protein kinase binding protein 1)
- ACRV1 (acrosomal vesicle protein 1)
- SPAG1 (sperm associated antigen 1)
- HDGFL3 (HDGF like 3)
- RAD50 (RAD50 double strand break repair protein)
- CDHR1 (cadherin related family member 1)
- AMACR (alpha-methylacyl-CoA racemase)
- GYG2 (glycogenin 2)
- EGF (epidermal growth factor)
- HHLA1 (HHLA1 neighbor of OC90)
- NAXD (NAD(P)HX dehydratase)
- MCOLN1 (mucolipin TRP cation channel 1)
- BIRC2 (baculoviral IAP repeat containing 2)
- POLE2 (DNA polymerase epsilon 2, accessory subunit)
- ATP6V0E1 (ATPase H+ transporting V0 subunit e1)
- PCK2 (phosphoenolpyruvate carboxykinase 2, mitochondrial)
- CCNL2 (cyclin L2)
- CLCN7 (Cl-/H+ antiporter 7)
- LIMCH1 (LIM and calponin homology domains 1)
- ERLIN1 (ER lipid raft associated 1)
- BATF (basic leucine zipper ATF-like transcription factor)
- CPA2 (carboxypeptidase A2)
- SORBS3 (sorbin and SH3 domain containing 3)
- ABCA5 (ATP binding cassette subfamily A member 5)
- TOP2A (DNA topoisomerase II alpha)
- DSG2 (desmoglein 2)
- ARHGAP22 (Rho GTPase activating protein 22)
- CCDC93 (CCC complex scaffolding subunit CCDC93)
- MACROH2A2 (macroH2A.2 histone)
- GLI2 (GLI family zinc finger 2)
- KCNQ1 (potassium voltage-gated channel subfamily Q member 1)
- AAK1 (AP2 associated kinase 1)
- BRD3OS (BRD3 opposite strand)
- LIG3 (DNA ligase 3)

Down-regulated or lower (56):
- ADRA1A (adrenoceptor alpha 1A)
- AHCYL2 (adenosylhomocysteinase like 2)
- APEH (acylaminoacyl-peptide hydrolase)
- AQP1 (aquaporin 1 (Colton blood group))
- ATP5MJ (ATP synthase membrane subunit j)
- ATXN7L1 (ataxin 7 like 1)
- AUP1 (AUP1 lipid droplet regulating VLDL assembly factor)
- BAZ2A (bromodomain adjacent to zinc finger domain 2A)
- BNC1 (basonuclin zinc finger protein 1)
- C1RL (complement C1r subcomponent like)
- CA4 (carbonic anhydrase 4)
- CACNA1I (calcium voltage-gated channel subunit alpha1 I)
- CARMIL1 (capping protein regulator and myosin 1 linker 1)
- CCDC33 (coiled-coil domain containing 33)
- CCDC40 (coiled-coil domain 40 molecular ruler complex subunit)
- CCHCR1 (coiled-coil alpha-helical rod protein 1)
- CCL5 (C-C motif chemokine ligand 5)
- CCND3 (cyclin D3)
- CDC14B (cell division cycle 14B)
- CDX1 (caudal type homeobox 1)
- CLDN7 (claudin 7)
- CRB1 (crumbs cell polarity complex component 1)
- DCP1A (decapping mRNA 1A)
- DDR2 (discoidin domain receptor tyrosine kinase 2)
- DHRS9 (dehydrogenase/reductase 9)
- DKK3 (dickkopf Wnt signaling pathway inhibitor 3)
- DLGAP1 (DLG associated protein 1)
- DPF2 (double PHD fingers 2)
- DTNA (dystrobrevin alpha)
- EGFR (epidermal growth factor receptor)
- EHD1 (EH domain containing 1)
- EHMT1 (euchromatic histone lysine methyltransferase 1)
- ENPP1 (ectonucleotide pyrophosphatase/phosphodiesterase 1)
- FKBP4 (FKBP prolyl isomerase 4)
- GDI2 (GDP dissociation inhibitor 2)
- GDPD5 (glycerophosphodiester phosphodiesterase domain containing 5)
- HAVCR1 (hepatitis A virus cellular receptor 1)
- IL15 (interleukin 15)
- IL16 (interleukin 16)
- ITGB3 (integrin subunit beta 3)
- KAZN (kazrin, periplakin interacting protein)
- LCOR (ligand dependent nuclear receptor corepressor)
- MAPKAPK5 (MAPK activated protein kinase 5)
- MELK (maternal embryonic leucine zipper kinase)
- MTCL1 (microtubule crosslinking factor 1)
- NPM1 (nucleophosmin 1)
- NRIP3 (nuclear receptor interacting protein 3)
- PIN1 (peptidylprolyl cis/trans isomerase, NIMA-interacting 1)
- PSMD10 (proteasome 26S subunit, non-ATPase 10)
- RETREG2 (reticulophagy regulator family member 2)
- SCP2 (sterol carrier protein 2)
- SH3BP5 (SH3 domain binding protein 5)
- STUB1 (STIP1 homology and U-box containing protein 1)
- TCERG1 (transcription elongation regulator 1)
- TIPARP (TCDD inducible poly(ADP-ribose) polymerase)
- YJU2 (YJU2 splicing factor homolog)

Set: CPC015 HEPG2 6H-sertraline hydrochloride-10.0
